Organism: Homo sapiens
Source: Harmonizome dataset NIBR DRUG-seq U2OS MoA Box Gene Expression Profiles
Set type: drug perturbation
Association: gene-drug perturbation associations by differential expression of gene following drug perturbation
Measurement: gene expression by RNA-seq

Increased expression (11):
- ARF6 (ARF GTPase 6)
- APEX1 (apurinic/apyrimidinic endodeoxyribonuclease 1)
- CDC20 (cell division cycle 20)
- LGALS3BP (galectin 3 binding protein)
- TIMP1 (TIMP metallopeptidase inhibitor 1)
- EIF3G (eukaryotic translation initiation factor 3 subunit G)
- MFAP2 (microfibril associated protein 2)
- MDK (midkine)
- NR5A2 (nuclear receptor subfamily 5 group A member 2)
- PRDX2 (peroxiredoxin 2)
- PPIB (peptidylprolyl isomerase B)

Decreased expression (5):
STX7, TM2D3, ATP5F1E, TPM1, YWHAQ

Gene set: CA-11-KY95_0.1uM
Dose=0.1uM, P5091, Ubiquitin C-terminal Hydrolase Inhibitors 7 (USP7.  HAUSP) Inhibitors targeting USP7 (Novartis, 2819993)
Link: https://pubchem.ncbi.nlm.nih.gov/compound/2819993
